CPC004 PC3 6H-ro 31-8220 mesylate-10.0
Homo sapiens, Enrichr library LINCS L1000 Chem Pert

Set type: genes differentially expressed after treatment with a drug or compound
Resource: https://clue.io/

Up-regulated or higher (80):
- CALU (calumenin)
- PTPN13 (protein tyrosine phosphatase non-receptor type 13)
- NR4A3 (nuclear receptor subfamily 4 group A member 3)
- ZNF512B (zinc finger protein 512B)
- ASPH (aspartate beta-hydroxylase)
- IGF2R (insulin like growth factor 2 receptor)
- RIPOR1 (RHO family interacting cell polarization regulator 1)
- PPIB (peptidylprolyl isomerase B)
- HTR2C (5-hydroxytryptamine receptor 2C)
- MSX1 (msh homeobox 1)
- INPP5B (inositol polyphosphate-5-phosphatase B)
- NPAS2 (neuronal PAS domain protein 2)
- ATP6V0A1 (ATPase H+ transporting V0 subunit a1)
- ATP6V0E1 (ATPase H+ transporting V0 subunit e1)
- WSB1 (WD repeat and SOCS box containing 1)
- NOX4 (NADPH oxidase 4)
- ABR (ABR activator of RhoGEF and GTPase)
- LILRA6 (leukocyte immunoglobulin like receptor A6)
- CDH6 (cadherin 6)
- IFI44L (interferon induced protein 44 like)
- PATJ (PATJ crumbs cell polarity complex component)
- PHC1 (polyhomeotic homolog 1)
- ZFAND5 (zinc finger AN1-type containing 5)
- PRAMEF11 (PRAME family member 11)
- CDKL3 (cyclin dependent kinase like 3)
- LDOC1 (LDOC1 regulator of NFKB signaling)
- DTX2 (deltex E3 ubiquitin ligase 2)
- IBTK (inhibitor of Bruton tyrosine kinase)
- ING1 (inhibitor of growth family member 1)
- KLK13 (kallikrein related peptidase 13)
- IDH3A (isocitrate dehydrogenase (NAD(+)) 3 catalytic subunit alpha)
- IL17RC (interleukin 17 receptor C)
- CLOCK (clock circadian regulator)
- DCAF11 (DDB1 and CUL4 associated factor 11)
- NOS2 (nitric oxide synthase 2)
- NOTCH2 (notch receptor 2)
- ERG (ETS transcription factor ERG)
- IFNW1 (interferon omega 1)
- AP2B1 (adaptor related protein complex 2 subunit beta 1)
- NR3C1 (nuclear receptor subfamily 3 group C member 1)
- COX7C (cytochrome c oxidase subunit 7C)
- P2RY2 (purinergic receptor P2Y2)
- FEN1 (flap structure-specific endonuclease 1)
- ANGEL2 (angel homolog 2)
- EID1 (EP300 interacting inhibitor of differentiation 1)
- CCND2 (cyclin D2)
- GNG5 (G protein subunit gamma 5)
- TGFB2 (transforming growth factor beta 2)
- IGFALS (insulin like growth factor binding protein acid labile subunit)
- NPHP4 (nephrocystin 4)
- COCH (cochlin)
- TMEM156 (transmembrane protein 156)
- TAF1D (TATA-box binding protein associated factor, RNA polymerase I subunit D)
- GSTK1 (glutathione S-transferase kappa 1)
- TGM2 (transglutaminase 2)
- IL22RA1 (interleukin 22 receptor subunit alpha 1)
- APOOL (apolipoprotein O like)
- PSMB4 (proteasome 20S subunit beta 4)
- DEFB1 (defensin beta 1)
- DOCK6 (dedicator of cytokinesis 6)
- ADAM17 (ADAM metallopeptidase domain 17)
- SHC1 (SHC adaptor protein 1)
- IVNS1ABP (influenza virus NS1A binding protein)
- P2RY14 (purinergic receptor P2Y14)
- NOP14-AS1 (NOP14 antisense RNA 1)
- SHTN1 (shootin 1)
- KCNH6 (potassium voltage-gated channel subfamily H member 6)
- PRAMEF12 (PRAME family member 12)
- TG (thyroglobulin)
- DRD1 (dopamine receptor D1)
- PPID (peptidylprolyl isomerase D)
- NUDT7 (nudix hydrolase 7)
- ASS1 (argininosuccinate synthase 1)
- MEAK7 (MTOR associated protein MEAK7)
- LHCGR (luteinizing hormone/choriogonadotropin receptor)
- IQCH (IQ motif containing H)
- CLCNKB (chloride voltage-gated channel Kb)
- KCTD7 (potassium channel tetramerization domain containing 7)
- F3 (coagulation factor III, tissue factor)
- NPHS1 (NPHS1 adhesion molecule, nephrin)

Down-regulated or lower (205):
RAB3GAP1 PSME2 FLAD1 ASMT ABCA6 CCN2 DNAJC1 SH3BP5 CNIH1 FAM149A PAXBP1 DOK5 ADCY10 HFE PTPN6 ABCC3 DSN1 CBFB AGRP EML3 HOXD11 CACNB1 DAGLA NNT CADM4
SLC25A14 GYS1 DNASE1L1 APEH HCG4B ATP8B4 ARSD EGFR GYPA FKBP4 CDK14 KIF14 FOXA2 FKSG49 DMAC2L HBS1L AUH DNAI2 DNALI1 ANXA11 BNIP3L BBS4 ANO2 KLHL21 COL6A1
PTPRK CYP7B1 GUCA1A SPAG7 MTERF3 HTATSF1 NOP16 CALCA BMS1 CRISP1 DGKG CSTF2T STAT5B AADAC APLP2 TMCO1 ALX3 FBXO11 LPGAT1 JPT2 ADCY1 DICER1 HEG1 AKT3 ANXA5
RPN1 CD86 AMDHD2 DALRD3 CASP3 MYO10 BMP7 FOXO1 ABCA1 ARHGAP25 DHPS GUCA2B GNA12 ATP6AP1 ARID3B AQP1 DOC2B CDKN1C CD180 BHLHE40 DNAJC4 GJB1 CBR3 GTF3C2 GPATCH2
CYLD FGFR2 CAT COPS7A CCL5 ANKRD55 BMAL2 FANCC DSG2 ABCF1 CA4 AMACR HROB PLAAT1 HLTF GRIN2C AURKA SORBS3 CCHCR1 METRN CD84 CCND3 IQGAP1 PSMD2 GSK3A
CDC42BPA CYP27B1 CLDN7 MELK FLNB CENPC JMJD6 GOSR2 GCFC2 HEBP1 SMIM2 HLA-C CDHR1 ABCD2 SYNGR3 BTG3 ARHGAP44 C2 ADAM22 ATXN7L1 SYPL1 HIF1AN IGHM PHGDH FOXC2
DNAJA3 TOMM70 SMNDC1 CTSD HIKESHI TLCD3A EIF2B3 FTCD B3GALT1 ANKRD36BP2 ARID5B STAT3 CLDN11 BSPRY BAD EGFL6 ESR2 HEMK1 CHI3L1 DCTD NPRL2 CCT8 HDAC6 OXA1L LHX1
COQ8B ANGPTL2 DHX34 ELAC1 DEGS1 GALNS HNRNPH2 CARMIL1 NREP CHIC2 LYRM1 AKAP13 APOM ARPC2 RHOV DCLK2 COL5A1 RXYLT1 FUCA1 PTK2B ADGRL4 GNAS LINC00652 ZNF586 AHNAK
HOXD10 HLF HSPH1 HGD DHRS2
